# CPC006 U937 6H-niclosamide-10.0

Organism: Homo sapiens
Source: Enrichr library LINCS L1000 Chem Pert
Set type: genes differentially expressed after treatment with a drug or compound
Resource: https://clue.io/

Up-regulated or higher (124):
ADH5 IGF1R SNCA KRT6A TBC1D1 GCLC PHKA1 EI24 CHRDL1 HUNK ZKSCAN4 CPSF4 ALDH1A2 INPP5B ZWINT KIAA0894 CYP51A1 CAPN10 ZWILCH ARHGAP28 ABR TMEM106C PWP1 CRBN PGM5
KDM3A WFDC8 TIMP3 CCNB2 PPFIBP2 MARS1 PPP2R5D MPZL1 SLC27A3 MAP7 TBC1D9 ISG20L2 KLHDC8A CEP76 SFRP1 ADAMTS7 KAT8 NUDT9 HMGA2 COIL CCL25 ITGB4 HACL2 CMAS CEMIP2
FBXL12 LAMA1 MLEC PNMA2 P2RY2 PLCE1 COPS8 BTD DSG2 PRR14 MVB12B CILP IPO9 FASTKD5 CCKAR ATXN10 NAXD SYNRG TANC2 CA12 NOX4 TRIM13 ITGB1BP1 CPD DNMT1
AQP1 TALDO1 FSD1 DPT USP7 SLC25A13 ULBP1 APLNR ALDH7A1 CA3 EXT1 KCTD7 LILRB3 MPC1 ABHD6 ITGA4 DTX2 NPTN MAPK1IP1L IGHM CALU GPATCH8 HUS1 SHTN1 PCBD1
LAMP2 GFPT2 BATF NR3C1 BTF3P11 ACD HOXB8 ASRGL1 COPZ1 DLGAP4 COPS7B TAF4 DMWD RGS9 USP15 PPIA ARID5B ETV2 ALG12 NR4A1 NR4A3 PSMB5 CYP2W1 IL22RA1

Down-regulated or lower (96):
- MACF1 (microtubule actin crosslinking factor 1)
- HDLBP (high density lipoprotein binding protein)
- GGA2 (golgi associated, gamma adaptin ear containing, ARF binding protein 2)
- BHLHE40 (basic helix-loop-helix family member e40)
- BCLAF1 (BCL2 associated transcription factor 1)
- ZSCAN16 (zinc finger and SCAN domain containing 16)
- GOLPH3L (golgi phosphoprotein 3 like)
- ADPRH (ADP-ribosylarginine hydrolase)
- ASS1 (argininosuccinate synthase 1)
- HSPH1 (heat shock protein family H (Hsp110) member 1)
- CHI3L1 (chitinase 3 like 1)
- ATXN7L1 (ataxin 7 like 1)
- SIKE1 (suppressor of IKBKE 1)
- ARRB2 (arrestin beta 2)
- PHGDH (phosphoglycerate dehydrogenase)
- ATP5PO (ATP synthase peripheral stalk subunit OSCP)
- XBP1 (X-box binding protein 1)
- ANKRD55 (ankyrin repeat domain 55)
- CNNM3 (cyclin and CBS domain divalent metal cation transport mediator 3)
- GNRHR (gonadotropin releasing hormone receptor)
- VPS26C (VPS26 endosomal protein sorting factor C)
- PGRMC1 (progesterone receptor membrane component 1)
- TRIB1 (tribbles pseudokinase 1)
- BMP3 (bone morphogenetic protein 3)
- PLXNA1 (plexin A1)
- ZYX (zyxin)
- LOC100499177
- CLEC1B (C-type lectin domain family 1 member B)
- RNMT (RNA guanine-7 methyltransferase)
- ALDH9A1 (aldehyde dehydrogenase 9 family member A1)
- EML3 (EMAP like 3)
- ZNF862 (zinc finger protein 862)
- B4GALT1 (beta-1,4-galactosyltransferase 1)
- FN1 (fibronectin 1)
- EHD1 (EH domain containing 1)
- COG7 (component of oligomeric golgi complex 7)
- HSPA13 (heat shock protein family A (Hsp70) member 13)
- DKC1 (dyskerin pseudouridine synthase 1)
- ADAMTS2 (ADAM metallopeptidase with thrombospondin type 1 motif 2)
- CRYZL1 (crystallin zeta like 1)
- DCTN5 (dynactin subunit 5)
- CHMP6 (charged multivesicular body protein 6)
- DPF2 (double PHD fingers 2)
- ANKRD36BP2 (ankyrin repeat domain 36B pseudogene 2)
- GTF3C2 (general transcription factor IIIC subunit 2)
- SEC61A2 (SEC61 translocon subunit alpha 2)
- NRF1 (nuclear respiratory factor 1)
- CLEC2B (C-type lectin domain family 2 member B)
- GTF2F1 (general transcription factor IIF subunit 1)
- GBE1 (1,4-alpha-glucan branching enzyme 1)
- HDAC6 (histone deacetylase 6)
- ZNHIT6 (zinc finger HIT-type containing 6)
- CCND3 (cyclin D3)
- ERN1 (endoplasmic reticulum to nucleus signaling 1)
- CDC25B (cell division cycle 25B)
- HADHB (hydroxyacyl-CoA dehydrogenase trifunctional multienzyme complex subunit beta)
- GATA3 (GATA binding protein 3)
- ZNF79 (zinc finger protein 79)
- LINC00652 (long independently transcribed non-coding RNA 652)
- PAX8 (paired box 8)
- ANKS1A (ankyrin repeat and sterile alpha motif domain containing 1A)
- ATRX (ATRX chromatin remodeler)
- ZZEF1 (zinc finger ZZ-type and EF-hand domain containing 1)
- CD320 (CD320 molecule)
- SNTB2 (syntrophin beta 2)
- CLDN7 (claudin 7)
- LPGAT1 (lysophosphatidylglycerol acyltransferase 1)
- CA4 (carbonic anhydrase 4)
- HCG4 (HLA complex group 4)
- CD59 (CD59 molecule (CD59 blood group))
- FKBP4 (FKBP prolyl isomerase 4)
- ZNHIT2 (zinc finger HIT-type containing 2)
- HMG20B (high mobility group 20B)
- ALDOA (aldolase, fructose-bisphosphate A)
- HSD17B12 (hydroxysteroid 17-beta dehydrogenase 12)
- CDC42 (cell division cycle 42)
- BCL7A (BAF chromatin remodeling complex subunit BCL7A)
- CD7 (CD7 molecule)
- DEPDC5 (DEP domain containing 5, GATOR1 subcomplex subunit)
- FBN1 (fibrillin 1)
- FUBP1 (far upstream element binding protein 1)
- ZSCAN12 (zinc finger and SCAN domain containing 12)
- SMNDC1 (survival motor neuron domain containing 1)
- ASMT (acetylserotonin O-methyltransferase)
- MELK (maternal embryonic leucine zipper kinase)
- RFX5 (regulatory factor X5)
- ZNF783 (zinc finger protein 783)
- HEMK1 (HemK methyltransferase 1, mitochondrial release factors N(5)-glutamine)
- TNFRSF4 (TNF receptor superfamily member 4)
- CHEK2 (checkpoint kinase 2)
- NRAS (NRAS proto-oncogene, GTPase)
- DOCK9 (dedicator of cytokinesis 9)
- CD68 (CD68 molecule)
- BAHD1 (bromo adjacent homology domain containing 1)
- GCNT3 (glucosaminyl (N-acetyl) transferase 3, mucin type)
- CIB2 (calcium and integrin binding family member 2)
